Organism: Homo sapiens
Source: Enrichr library Sciplex Drug Perturbation Signatures 2025
Set type: genes differentially expressed after treatment with a drug or compound
Resource: https://jaspar.elixir.no/

Up-regulated or higher (497):
ABHD17B, ABHD2, ACSL3, ACTN4, ADAM10, ADAMTS19, ADIPOR2, AFAP1, AGAP3, AKAP9, ALCAM, ANKFY1, ANKRD28, ANKRD50, ANXA2, APOD, APP, APRT, ARF4, ARFGEF3, ARHGAP26, ARID5B, ARL6IP1, ARPC2, ARPP19,
ARSD, ASAP1, ASAP2, ASPH, ATF5, ATP13A3, ATP2B1, ATP6V1H, ATXN1, ATXN2, BASP1, BICRAL, BIRC6, BRIP1, CACNG4, CADM1, CALCR, CALM2, CAV1, CCDC85B, CCNI, CCSER2, CD59, CD63, CD81,
CD9, CDC42SE1, CDK6, CDYL2, CENPB, CENPT, CEP192, CERCAM, CFAP44, CHD4, CHLSN, CHMP1A, CLIC4, CMYA5, CNNM4, COBL, COL12A1, COL5A1, COP1, COX5B, CPEB2, CREBBP, CRIP2, CRTAC1, CSDE1,
CST3, CUTA, CYP24A1, CYRIB, DAAM1, DCAF4, DCBLD2, DDAH1, DEK, DENND1B, DGKH, DIP2A, DIP2C, DLG5, DNAAF9, DNM1L, DOCK8, DPH6, DPYD, DSPP, DSTN, EEA1, EEF1A1, EEF1A2, EEF1B2,
EEF1D, EEF2, EFR3B, EGR1, EIF4G1, EIF5B, ELAPOR1, ELOB, ELOVL1, EMB, EML4, EMP2, ENO1, ERBB4, ERC2, ESYT1, ESYT2, ETF1, EVL, EZR, FBP1, FMN1, FOS, FOXA1, FOXP1,
FTH1, FTL, FUS, FUT8, GAB2, GBE1, GINM1, GIPC1, GLCCI1, GLRA3, GNA11, GNAS, GOLGB1, GPATCH2, GPRC5A, GRID1, GSN, GSTM3, GTF3C4, H4C8, HACD3, HDGF, HID1, HIF1A, HIP1,
HIPK2, HMCN1, HOMER1, HS6ST3, HSF1, HSP90B1, HSPA9, HSPB1, HSPD1, HUWE1, ICE2, IPO7, IQCN, IQGAP1, IRS1, ITGAV, ITGB4, ITGB5, ITPKC, JAK1, JAK2, JPT2, KAT6B, KDM2A, KIF13A,
KIF1B, KIF1C, KMT2C, KMT5B, KPNA6, KRT8, KTN1, LAMP2, LAPTM4B, LARGE1, LDLR, LDOC1, LGALS12, LGALS3, LITAF, LMBR1, LMBRD1, LMNA, LOC102724023, LOC112694756, LONRF2, LPGAT1, LPP, LRCH1, LRPPRC,
LRRC58, LRRC8A, LRRFIP1, LRRFIP2, MACF1, MACO1, MAGI3, MALRD1, MAN1A2, MAN2A1, MAP3K1, MAP3K2, MAP3K7, MAP4, MAP4K3, MAPK1IP1L, MARCHF7, MAST4, MBNL1, MCL1, MCM4, MDM2, MED13, MED13L, METTL25,
MGAT5, MGRN1, MGST1, MIA2, MIDEAS, MISP, MLPH, MLXIP, MMGT1, MNAT1, MPP7, MRPL13, MTDH, MTHFD1L, MTO1, MTUS1, MUC1, MYADM, MYB, MYH9, MYO10, MYO15B, MYO1E, MYO6, NBEA,
NCAM2, NCKAP5, NCOA1, NDUFAF2, NECTIN2, NEDD9, NHERF1, NHP2, NMD3, NPAS3, NPDC1, NPEPPS, NPNT, NR4A1, NR4A3, NRCAM, NRG3, NUCB1, OSBPL8, OST4, PABPC1, PAPSS2, PARD3, PAWR, PCED1B,
PDCD4, PDIA6, PDK3, PDLIM5, PDXK, PDZRN3, PEAK1, PELP1, PER2, PEX11A, PGR, PHB2, PHIP, PHLDB2, PIK3C2A, PITPNC1, PKN2, PLEC, PLEKHA5, PLS1, PLXNB2, POLR2A, POTEF, PPP1CA, PPP1R12B,
PPP1R15B, PPP2R2A, PPP2R5A, PPP2R5E, PREPL, PRKAA1, PRKCSH, PRLR, PRR14L, PSMD6, PTPN12, PTPRA, PTPRE, PTPRG, PTPRK, PYGL, QPCTL, QRICH1, RAB10, RAB11FIP1, RAB31, RACK1, RAD23A, RAD23B, RAD51C,
RALGAPA1, RALGAPA2, RANBP2, RAP1GDS1, RAP2C, RB1, RBBP7, RBM3, RCL1, RDX, REL, RHPN2, RNF114, RNF19A, RPL11, RPL12, RPL15, RPL18, RPL18A, RPL23, RPL23A, RPL28, RPL29, RPL3, RPL30,
RPL31, RPL35A, RPL36, RPL36AL, RPL4, RPLP0, RPRD1A, RPS11, RPS15A, RPS17, RPS18, RPS2, RPS20, RPS21, RPS23, RPS27, RPS27A, RPS3, RPS4X, RPS7, RPS8, RPSA, RRBP1, RRM2B, RSL24D1,
RSU1, RTN4, RUNX1, RYBP, S100A11, S100PBP, SACK1B, SAMD8, SEMA3C, SERINC5, SERPINE1, SET, SFXN1, SGCG, SGMS1, SGPP1, SH3BP5, SHANK2, SHQ1, SKIL, SLC11A2, SLC12A2, SLC16A6, SLC22A23, SLC24A3,
SLC25A24, SLC25A25, SLC26A2, SLC35E1, SLC38A1, SLC38A2, SLC39A6, SLC7A2, SLMAP, SLTM, SMAD3, SMARCC2, SMC5, SMG1, SMG6, SMIM14, SMIM44, SMYD3, SNRPE, SOS1, SPG11, SPIRE1, SPPL3, SPRED2, SQLE,
SREBF2, SRPK2, SSBP4, STARD13, STC2, STK40, STMN1, STRN, SULF2, SULT2B1, SUMO2, SYAP1, TAF6, TAOK1, TAPBP, TCF25, TCF3, TCP1, TET2, TFAP2A, TFAP2C, TICRR, TIMCC, TIPARP, TLE5,
TLK2, TMEM164, TMEM167A, TMEM64, TNFRSF12A, TOB1, TOM1L1, TPM1, TPM3, TPM4, TPT1, TRAPPC9, TRIM33, TRIM37, TRPM4, TRPS1, TSPAN15, TTC3, UBE2Q1, UBE2R2, UBE2Z, UBE3A, UGDH, USP3, USP46,
UVRAG, VASP, VCL, VMP1, VPS72, WASF2, WDFY3, WWC1, WWTR1, XBP1, XIAP, XRN2, XXYLT1, YME1L1, YWHAG, YWHAZ, ZDHHC24, ZDHHC9, ZHX2, ZNF592, ZNHIT1, ZSWIM6

Down-regulated or lower (498):
BRCA2, GPR137C, WDR70, SHISA9, CENPE, SMARCC1, RPL38, PRRC2A, VDAC2, LARP4B, UBR5, MFSD11, CARNMT1, KRT80, APLP2, NF1, KIF20B, FAU, CENPP, SETD5, ELF2, BAZ2A, GID8, TUBB4B, SIPA1L3,
TRPM7, AHCYL2, PPP2R2D, PCNT, GALC, SSR4, UBE2K, TMTC2, PCBP3, FZD6, PCSK6, SDK1, SF3B1, NUP155, GNGT1, LGALS3BP, MAGT1, GPBP1, BPTF, PDXDC1, DTNA, PTGES2, CREB1, CKAP5, RFC3,
SPICE1, PARD6B, ASPM, RSL1D1, YWHAB, GLCE, BCAS3, TPX2, HLA-A, FANCC, DIAPH2, RPS6KB1, TNPO3, HADHA, ZFAND6, RAB40C, N4BP3, SERPINA2, R3HDM2, CUL3, CELSR2, ABCA5, ANKS1B, PHF14, RASAL2,
ZCCHC7, NAA25, HECTD4, TMEM178B, NDUFAB1, PUM1, GRHL2, COIL, MICU1, STAU1, CDK19, GLG1, CAPRIN1, MACROD2, PRR11, GEMIN5, KDM1B, EXOC6B, WSB1, PRKRIP1, NEK7, CA12, ALG8, MPDU1, RMND5B,
SNX29, STX5, DNMBP, WDR45, NR6A1, PPHLN1, ARID4A, DMTF1, MYH10, FLNA, SIDT1, RHOBTB3, SRBD1, VPS53, RNF38, HSP90AA1, JMJD6, NCAPD2, USP14, MUC16, DYNC1H1, KNL1, PRPF8, AMBRA1, LMX1B,
TTC17, MAN2C1, USP25, ZBTB35, CAMK2G, ESR1, RAPGEF1, UBE2O, PIGU, GATA3, ZKSCAN1, CLSTN2, PPP1R12A, DIAPH1, PLOD3, PIK3CB, TUBG1, GRB2, LIN52, SEPTIN7, RRP36, ADAM17, JARID2, BMP7, HLTF,
PCNX4, RPRD2, VTI1A, RPL37, BTN3A3, SON, SEC23A, GPHN, ZNF644, CTNNA3, SNX27, ZNRF1, MTG2, RNASE3, NCAPG2, PHF21A, AKAP8L, LRBA, DSCAM, SUN1, RBPMS, IFITM3, UBR3, SLC38A9, CANX,
AOPEP, NRP1, DDX52, SIPA1L1, SETBP1, DDX46, HMG20A, WIPI2, DNAJC11, RTN3, KRT18, EIF4G3, KIF18B, G3BP1, SPTLC2, ORC4, EXOC4, SCAI, CSTPP1, NUP160, AP4S1, ADNP, HACD2, PTBP2, ENPEP,
AURKA, BRD8, BCAS4, THBS1, SKA2, USPL1, NRDC, KLHL20, LRIG1, PHYKPL, TOGARAM1, SLC38A10, OLA1, GNPTAB, TUBA1B, MECP2, IGF1R, CNOT4, LUZP1, CALM1, MED27, ZMYND11, SLC39A1, SLC3A2, HDGFL3,
CADPS2, ZNF566, FOXRED2, YY1AP1, NFKB1, GATAD2B, GTF2IRD1, RFX3, ATF7IP2, PYDC1, LTAP1, IFI27, ZMYM2, SPATS2, SERPINA3, KDELR2, MASTL, GOLPH3L, WWOX, SMC4, UBXN7, DNAJC5, EDRF1, SLF2, STIP1,
DFFA, COA1, SCAPER, NUP107, PRKCE, BID, BRD3, CALR, PRIM2, REEP3, SASH1, CLTC, RBM15, RPS24, UBAP2, SACK1H, CHD8, CIP2A, ZC3H13, UBE2J2, SLC25A29, RABGAP1L, NHSL1, CBL, ZMYND8,
SYNE2, MAP3K20, BCL2L13, MBD5, CENPF, HECW2, MON2, ZNF83, HDAC2, TBCD, ZNF609, CHD6, SNX4, CNNM2, ZNF638, NR2F2, UBR2, NEBL, ADPGK, TJP1, CDC73, SEL1L, ADGRV1, IDH2, CHD1,
BRWD1, ZFHX3, LLGL2, NSMCE2, SYT1, CTSD, PNPT1, KPNB1, TSC22D1, VPS35L, TP53, TFF1, ARL8B, LETMD1, CFDP1, ZRANB3, MKI67, IWS1, FAM222B, KSR2, HMGB1, KIF14, CELF1, SPTAN1, MRPS11,
DHCR24, GSE1, PLEKHA1, ABCC3, POLK, EXD3, ERC1, MBTD1, CMC2, RAD9A, GSK3B, KHDRBS1, SYNGAP1, ANO10, KIF4A, TEX10, NCOA3, SND1, PRRC2C, DNASE1, CNOT12, PLIN3, SLC6A14, RNGTT, BCL9L,
MYL6, MRPS25, TPR, APPBP2, TOP2A, PSMD5, XPO4, RANBP10, UBL3, PHTF1, DARS1, RNF213, ZNF75D, CSPP1, NSD1, ATP11B, MYO5C, NDUFS4, CMIP, SUGP2, BRI3BP, KYNU, ANKRD17, RGS6, NUMA1,
CDK8, FAF1, COG7, GPATCH8, ZZZ3, NR2C2, ARHGAP11B, EIF2AK2, SPTBN1, TANC2, SETD2, THOC7, SYDE2, SUPT6H, UBE2E1, KRCC1, PCMT1, DLG1, RAD18, PPP2R2C, SFMBT2, USP9X, TOB2, GREB1, CUX1,
PRPF3, NUMB, ASF1B, IFI6, CLDN7, MGMT, LAPTM4A, SRGAP2, PRRC2B, RBM47, UNK, TUFM, COG5, TBX2, FANCA, BRCA1, UBTF, SEC11A, MARCHF1, WWP1, THSD4, MYBL1, B2M, AGR2, KBTBD2,
TYK2, RTN4RL1, ZNF627, SUPT16H, UEVLD, UBA2, TM9SF3, SPTSSB, PHC3, ABTB2, ISG15, SYNRG, ANK3, PPCDC, APBB2, EIF2B3, PTPN3, TUBD1, PGCKA1, CHCHD3, SNRPB, TSEN2, NIN, CNOT9, NAT8,
TCF7L2, SAMD12, STK24, NFAT5, CHD9, CDYL, KMT2A, TIAM1, PIP4K2A, MPHOSPH9, PFKFB3, MACROD1, RBM4, ENOSF1, BMPR1A, ABL1, PACS1, AREG, MSI2, BICD1, SCAF8, SLC20A2, MARCHF6, SPIDR, TPD52,
RABEP1, CLEC16A, HECTD1, CLSTN1, PSD3, PCBP2, TRNAU1AP, RAD51B, MECOM, TOP6BL, VEZT, GFRA1, ZNF292, INTS6, CEP350, TMEM245, UBE2D2, USP32, DCPH1, EPB41L2, MGP, LRCH3, PTRH2

Gene set: MCF7 WHI-P154 1ΜM 24H
